Gene list: LJP005 SKBR3 24H-PF-431396-1.11
Species: Homo sapiens
Database: Enrichr library LINCS L1000 Chem Pert
Set type: genes differentially expressed after treatment with a drug or compound
Resource: https://clue.io/

Up-regulated or higher (35):
- PDLIM5 (PDZ and LIM domain 5)
- MAPKAPK2 (MAPK activated protein kinase 2)
- DEGS1 (delta 4-desaturase, sphingolipid 1)
- STAR (steroidogenic acute regulatory protein)
- TAP1 (transporter 1, ATP binding cassette subfamily B member)
- TUBB2A (tubulin beta 2A class IIa)
- PPP1R3C (protein phosphatase 1 regulatory subunit 3C)
- PDZK1IP1 (PDZK1 interacting protein 1)
- HLA-B (major histocompatibility complex, class I, B)
- PAWR (pro-apoptotic WT1 regulator)
- PDGFA (platelet derived growth factor subunit A)
- VCAN (versican)
- CRTAP (cartilage associated protein)
- TGFBR3 (transforming growth factor beta receptor 3)
- EMP3 (epithelial membrane protein 3 (MAM blood group))
- PRUNE2 (prune homolog 2 with BCH domain)
- ACSL1 (acyl-CoA synthetase long chain family member 1)
- TFF1 (trefoil factor 1)
- PSMB8 (proteasome 20S subunit beta 8)
- H2BC12 (H2B clustered histone 12)
- SRGN (serglycin)
- PBX3 (PBX homeobox 3)
- RASSF2 (Ras association domain family member 2)
- FLG (filaggrin)
- XIST (X inactive specific transcript)
- HOXC6 (homeobox C6)
- SPP1 (secreted phosphoprotein 1)
- CHI3L1 (chitinase 3 like 1)
- DSE (dermatan sulfate epimerase)
- OPTN (optineurin)
- HLA-F (major histocompatibility complex, class I, F)
- DDIT4 (DNA damage inducible transcript 4)
- PSAT1 (phosphoserine aminotransferase 1)
- VIM (vimentin)
- MFAP5 (microfibril associated protein 5)

Down-regulated or lower (40):
HSPA6, TFF3, KAT6B, CP, FST, RPS4Y1, CXCL1, CASP2, CORO1A, AKR1C1, FOSB, CXCL2, CHN1, KDM5D, CAMK2N1, CHMP4A, CLDN10, SPEN, ID1, TFAP2B, F3, DDX3Y, AKR1C2, SATB1, DUSP6,
TPSAB1, ALDH3A2, AGR2, HLA-DQA1, PFN2, ZNF395, MET, YTHDF1, EPAS1, CXCL13, TPSB2, LIMCH1, HEY1, NR2F1, FBLN1
